# Ofloxacin-3000 mg/kg in Water-Rat-Kidney-5d

Organism: Rattus norvegicus
Source: Enrichr library DrugMatrix
Set type: genes differentially expressed in rat or human cells and tissues after a compound
Resource: https://ntp.niehs.nih.gov/drugmatrix/

Up-regulated or higher (364):
Stradb, Snx3, Jagn1, Tmlhe, Slc4a4, Ddx27, Hrk, Ankrd13c, Slc2a2, Supt16h, Rhoa, Pgap6, Sf3b2, Popdc2, Abhd17c, Cpt1a, Tmed10, Muc17, Vamp2, Cdv3l1, Ppp2r1b, Cib1, Snx14, Prodh1, Klk1b3,
Psmd3, Manba, Thada, Fth1, Dnajc8, Stat3, Atp5mc3, Wdr83os, Adhfe1, Cnpy3, Timcc, Glb1, Macir, Aldh6a1, Cd63, Lrpap1, Tsc22d1, Prpf6, Cyb5a, Arid2, Chd1l, Amfr, Egf, Ctsl, Adh1c,
Atp6v0e2, Hpcal1, Dek, Eps8, Herpud1, Trim28, Cisd1, Tpt1, Notch2, Ezr, Nlgn2, Atp5pb, Ppp2ca, P4hb, Rab11b, Snw1, Emc10, Hibadh, Tomm20, Rrp7a, C1qbp, Cnppd1, Ldhb, Atp5f1a, Ctsd,
Dab2ip, Ppfia4, Igsf11, Rpl29, Arhgap27, Slc12a2, Ankrd37, Wls, Akr7a3, Rb1, Mgst1, Smad4, Ces1c, Rbpms2, Fbxw5, Bex3, Pcbp1, Plau, Rdh10, Fam107b, Dio1, Degs1, Cotl1, Ggh, Larp4b,
Pnpla2, C17h6orf62-ps1, Cth, Snx5, Sdcbp, Pdk2, Sptbn1, Uhrf2, Maf1, Inhbe, Micos10, Ptcd3, Prss8, Galnt11, Ptgds, Rbm8a, Uba2, Tacr1, Slc22a1, Adora3, Pgam1, Dmgdh, Etnk1, Tollip, Coa5,
Nedd4l, Inmt, Akr1a1, Klf9, Csrp1, Calm3, Slc25a3, Rack1, Ppp3r1, Hnrnpk, Kdelr1, Uso1, Hnrnpa1, Ctsc, Alad, Ak4, Cfl1, Terf2ip, Mat2b, Lamtor1, Sap30bp, Slc6a18, Spp1, Eci3, Pabir1,
LOC120102456, Hdac6, Perp, Acox1, Dhtkd1, Glul, Barhl1, Sec11a, Pecr, Clic4, Septin4, Gstt3, Rnps1, Slc7a9, Sypl1, Plbd2, Tcp1, Canx, Egln1, Gpx3, Gpha2, Mgat1, Pgrmc1, G3bp2, Plcg1,
Mag, Hrg, Pbld1, Slc25a45, Kiaa1191, Dusp2, Cltc, Ndfip1, Clp1, Slc22a18, Ceacam9, Tpm4, Mfn1, Pgk1, Retsat, Cyp2e1, Mrpl16, Fhl1, Ivns1abp, Pcbp4, Abtb2, S100b, Prodh2, Rtl8a, Cdk19,
Sec31a, Btbd2, Rnf10, Slc37a4, Pah, Atp6ap2, Atp5mc2, Myo9a, Rab11fip5, Wdr1, Ubqln1, Ndufa3, Hao2, Mllt6, Vdac2, Zfp638, Echs1, Copz1, Kcna2, Txnip, Gldc, Coprs, Rab17, Fkbp5, Myh9,
Grhpr, Ppp1cc, Gdi2, Hypk, Hmga2, Eef1g, Mrps5, Cryz, Galm, Ube2z, Fbp1, Nat8f3, Pawr, Fmo1, Dohh, Slc7a12, Tmbim6, Gatm, Id2, Itgb1, Dusp7, Npm1, Bzw1, Hmgn1, Kiaa0930,
Tmem167b, Ube2f, Gclm, Atp1b3, Odc1, Atp1b1, Sumo3, Tmem252, Selenbp1, Ndrg1, Slc3a1, Thnsl2, Mtmr2, Tns1, Iah1, Tnip2, Cyp1a1, Serp1, Gstp1, Rida, Mgat3, Nme1, Cldn7, Cycs, Atp6v1c1,
Rps8, Bri3, Folr1, Stard7, Pnp, Gdf15, Lypla2, Chpt1, Pttg1ip, Abhd14b, Unc5a, Ccdc47, Anapc2, Cox5a, Prpsap2, Slc49a4, Plekhb2, Cox15, Pyroxd2, Camta2, Ybx3, Slc7a7, Tmem50b, Fh, Mgp,
Acsm2, Gabarap, Zfp787, Gamt, Psat1, Sfr1, Ltap1, Emc3, Rere, Tmed2, Dpp4, Plac8, Slc27a2, Rita1, Plpbp, Pdcd7, Nherf1, Sert1, Nptxr, Olr1, Rraga, Hal, G6pc1, Mrfap1, Aifm1,
Acp5, Higd2a, Tprg1l, Sgta, Mtmr6, Cox18, Ankrd46, Fmo3, Prkd3, Agrn, Mrpl52, Sult1c2a, Gk, Glmp, Atp6v1a, Slc22a5, Tln2, Pck1, Inpp5b, Ube2j2, Lage3, Fah, Acta2, Dstn, Ppm1b,
Selenop, Vps51, Ube2b, Pi4ka, Furin, Tmed9, Dazap1, Crtap, Adss2, Ciapin1, Rheb, Gclc, Phb2, Hnrnpf

Down-regulated or lower (236):
Krt7, Cdo1, Rpl32, Dcn, Eif5, Dhrs11, Rmi1, Serf2, Psma5, Ndufs2, Tff3, Pts, Uqcc2, Vegfa, Ivd, Bckdhb, Rpl12, Acot9, Macrod1, Txn1, Naxe, Cd74, Slc25a10, Rps10, Yipf1,
Rnls, Trappc6a, Dpp7, Atp5mc1, Snrnp27, Zfp36l1, Dram2, Fxyd2, Dynll1, Ndufb11, C9h2orf69, Mrps23, Tgoln2, Slc22a2, Chchd3, Kgd4, Anpep, Enpep, Fos, Calb1, Hpgd, Uty, Ibsp, Plpp3, Mpc1,
Pnrc1, Hadh, Decr1, Bola1, Klf6, Rps20, Psph, Rpl10, Atp2b1, Fbln5, Acat1, Gbe1, Psma6, Capn1, Gadd45a, Acy1, Adamts1, Aadat, Spp2, Tmem97, Cxcl12, Tob2, Tspan3, Timm8a1, Tyrobp,
Alcam, Tuba1b, Espn, Apoo, Khk, Tbca, Col6a3, Pgcka1, Hspe1, Nme2, Ubl3, Coq7, Sult1a1, Psmc2, Fmc1, Laptm4b, Cops6, Slc39a8, Mrps33, Armc5, Hspa5, Cmbl, Tspan12, H1f0, Ubxn6,
Diaph1, Uqcrh, RGD1565157, Lamp1, Pcca, Gal, Lrp2, RGD1561181, Ifrd1, Mrpl32, Prdx1, Ppp1r1a, Pcolce, Tmem14c, Echdc2, LOC690109, Selenof, Akr1b1, Rpl39, Trappc2, Tmed7, Ran, Nrep, Gsta2, Uqcrc2,
Reep6, Irf2bpl, Selenow, Vim, Rap1gap, Camk2n1, Map4k3, Gsta3, Cops4, Rpl10a, Mdh2, Anxa1, Mxd4, Ywhag, Gc, Aif1, Rbbp7, Rnf128, Rbp1, Tnc, Sar1b, Ccdc126, Rbis, Pccb, Col4a5,
LOC302085, Rps15, Dnpep, Ahcy, Dnajc15, Marcks, Ccdc17, Ndufb8, Samm50, Apcs, Jun, Hnmt, Eef2, Cox7b, Alas2, Oplah, Rpl23, Upb1, Hspa8, Dcxr, Btg2, Epcam, Zfp36, Sod1, Acadl,
Cx3cl1, Gchfr, Rps11, Rpsa, Acsl4, Prph, Rps19, Mfn2, Rps6, Cavin2, Sparc, Psmb3, Ddc, Babam2, Rps17, Abca2, Lactb2, Cstb, Acadvl, Gng13, Stt3b, Defb1, Ldhal1, Tceal9, C18h18orf32,
S100a13, Igfbp5, Son, Tubb4b, Ndufv2, Rps3a, Sostdc1, Psma4, Flna, Rpl6, Bkgd, Nsmaf, Pfdn5, Vps29, Psmb7, Nfe2l2, Psme1, Fahd2a, Atp5mf, Apoe, Xylb, RGD1564906, Atrnl1, Rab29, Rnaset2,
Acadm, Ndufa5, Klf4, Tmem223, L3hypdh, Gtf2b, Nid2, Stat2, Tfrc, S100a16, S100a4
